# GATA1 KD MOUSE GSE2527 CREEDSID GENE 108 DOWN

Organism: Mus musculus (genes given as human orthologs)
Source: ChEA3 benchmark signatures
Content: genes that go down after a single transcription factor is knocked out, knocked down or overexpressed (GEO study)

Genes (348):
SMDT1, DNAJB9, CALR, TMBIM6, DUSP14, MSRB1, PRDX5, PPIF, SELENOK, ALOX12, GNAZ, MPP1, CORO1B, GPX1, GCNT1, FHOD1, PLAAT3, FKBP1A, ACTG1, ARPC4, CD151, HACD4, CD68, PLEKHO2, DAAM1,
MEST, S100A11, WIPF1, PTGS1, P2RX1, THBS1, REXO2, PRKAB1, RIOK3, ADIPOR1, CNST, FOS, SERPINE2, CHST12, SLC30A1, SNAP23, TRAPPC2, VASP, TSTD3P, GSN, CLCN3, GSTA1, PSMD6, LMNA, UBE2O,
ACTN4, DNAJB11, GHITM, NPTN, TUBA4A, TIMP3, HEXA, RABAC1, NPY, TALDO1, MFGE8, GP1BA, ABHD16A, FXYD5, NUDT3, ATP6V1A, MAX, GDA, TSC22D1, CSF2RBP1, DBI, SCAMP2, GP6, NCKAP1, GP1BB,
ACTN1, GADD45A, IFITM3, F5, GBP2, GRN, NCK2, PROS1, MMRN1, GALNT2, CPEB4, PTP4A2, DNAJB2, ACKR1, INAFM2, MPEG1, DAD1, DAP, GAS2L1, RPIA, ISG20, CTSB, MTMR14, DUSP1, VCP,
GCLM, EBP, YIF1B, PTTG1IP, WDR1, GPNMB, SDF2L1, TMX1, CNDP2, ATP6V0D1, OPTN, HSPA5, SAMD14, AP2S1, UBASH3B, RELN, CEPT1, ARPC1B, CTSZ, FABP5, TUBA1A, CALM1, RTN3, NFE2, CD28,
PDIA6, EHD1, USP18, S100A10, CORO1A, HACD1, PPBP, PEPD, SRXN1, SAMHD1, H2BC4, TBXAS1, ANXA1, TPM4, HYCC1, LAMP2, CLEC4D, POMP, PRR13, FERMT3, ARRB1, S100A8, UNC119, ABRACL, MRTFA,
TUBB1, CAPN2, STAT1, ALOX5AP, RASGRP2, TMEM14C, UBA7, GSTA2, MANF, SMIM3, FAM78A, FLNA, ATP6V0C, GVINP1, NFKBIA, H2BC13, ITGB3, PAFAH2, VMP1, TMCC2, XPNPEP1, ACADM, B2M, LGALS3BP, REEP5,
PNP, ADGRE1, RAB5C, IDH1, RBPMS2, EPOR, RSAD2, TMEM40, CDKN2D, LIPA, NOMO1, P2RY1, C3AR1, B4GALT1, PTGIR, PECAM1, OTUD7B, CTSD, TUBA8, STON2, ASAP1, VWF, CLU, LGALS3, CAPNS1,
RNF11, TSPO, CAPZA2, ITGB2, MMD, ANXA5, TUBB2A, ZFP36, PDIA3, ATOSB, HPS4, LGMN, RNF19B, EDEM1, NHERF1, HSDL1, SAT1, NAGA, PLIN2, SPRY1, CAPZB, RIDA, ECM1, CFL1, DCTN2,
HJV, BTK, RGS10, RHOB, DDT, MFF, MYH9, CTSS, ALDH9A1, SEC11C, SNCA, TREML1, DERL1, NPC2, EHD4, ATOX1, SRGN, GSTT1, NUCB1, RNH1, SPP1, EFHD2, ZYX, PDCD10, SH3BGRL2,
ANKRD28, MNDA, DNAJB4, FAM43A, RHOG, SMOX, SLC6A4, GPX4, LGALS1, FDPS, PIM1, S100A9, TNFSF14, CYB5A, LPL, BUD31, CNPPD1, SEC61G, LCP1, LGALS9, CASP4, FBXO2, DSTN, CST3, GYPC,
HSP90B1, CD84, IDI1, KCNK6, UBE2V1, SLC14A1, GP5, PSAP, LGALSL, TYROBP, TAPBP, BLVRB, CAVIN2, SLAMF1, ORMDL3, CLIC4, GRAMD1C, TEC, ITGAL, SHISA5, RASA3, HMGCS1, GABARAP, ACTR3, ILK,
AP2M1, AMD1, GATA1, GLMP, MKRN1, IRGM, P4HB, STX7, HK1, SELENOP, HSPH1, YWHAH, SLC22A23, CMAS, RNF115, MYL6, PARVB, TENT5C, GET3, CTNNA1, NDRG1, CNN2, STX11, PPIB, MYL9,
PTPN1, CAPN3, COL18A1, IFIT1, MOB3A, CYBA, CD44, VIM, PPP1CA, TESC, GP9, CYFIP1, PRDX6, CSF1R, ZWINT, DMAC1, CKB, CSF2RB, ARHGDIA, PET100, CREG1, GLUL, TMEM208
